Silenced gene: ANAPC5
Species: Homo sapiens
Database: CM4AI KOLF21J CRISPRi Gene Perturbation Atlas, Harmonizome

Up-regulated genes (396):
AADACL3, ABHD4, ABLIM2, ACMSD, ADA2, ADAP1, ADAT1, ADGRG6, ADRA2C, ADSS1, AGPAT3, AK9, AKAP19, AKR1C3, ALAD, ALDH5A1, ALDOA, ALX3, AMIGO2, ANKDD1B, ANKRD45, ANKRD49, AP4B1, APOA1, APOM,
ARFGAP1, ARHGAP26, ARHGDIB, ARHGEF17, ARHGEF5, ARTN, ATAD3A, ATF2, ATG9A, ATP13A1, ATP6V1C2, BAALC, BBOX1, BFSP1, BPNT1, BTBD6, BTC, BUB1, C11orf71, C12orf42, C15orf61, C16orf96, C17orf100, C19orf18, C1orf198,
C1orf216, C22orf23, C3orf49, C4orf51, CACNA1G, CATSPERB, CCDC172, CCDC174, CCDC63, CCDC85B, CCL26, CCPG1, CDADC1, CDH7, CDK5RAP1, CELSR2, CENPE, CES2, CFAP61, CHGB, CLDND2, CLEC4A, CNEP1R1, COL12A1, COL21A1,
COX20, CRYBG2, CRYL1, CSRNP1, CTDSPL, CTU1, CUL1, CUL7, CXCL1, CYP2C8, CYP3A5, DBR1, DCAF16, DCDC1, DCLK2, DCST2, DENND2C, DESI2, DFFB, DGCR6L, DGKQ, DHX58, DLGAP1, DOCK8, EEF1A2,
EEF1AKMT1, EGFL6, ELAPOR1, ELOVL2, EML6, ENKUR, EOLA2, EPHA2, EPSTI1, ERV3-1, EXOC1, FAAP100, FAM110C, FAM3D, FAM89A, FAT2, FBRS, FBXW4, FLNC, FN3K, FOXO6, FUZ, GABRB1, GABRP, GABRQ,
GBP6, GIPC3, GMPPB, GOLT1A, GP6, GPNMB, GPR158, GPR183, GRHL1, GRHL3, GRID2, GRM1, GSTM4, GULP1, H1-2, H2BC26, H4C16, HENMT1, HHAT, HHLA1, HOMEZ, HPSE2, HSD17B2, HSPA4L, HTR1A,
HTRA3, HYI, HYLS1, IDI2, IFITM2, IL10RB, IRF2BP1, IRGM, ITGA11, ITIH4, JMJD4, JOSD2, KAT2B, KCP, KHDC1, KIAA0513, KIF24, KIFC2, KREMEN1, LAT2, LCN10, LPAR4, LRP2BP, LRP3, LRRC14,
LRRC4, LRRC57, LRRC8E, LRRN3, LURAP1L, MACROH2A2, MAP3K11, MAST3, MCEE, MDGA2, MEP1B, MGAT5B, MIDEAS, MINAR1, MLC1, MPP3, MSMO1, MSRA, MSRB3, MXD1, MXRA8, MYCBPAP, MYO18B, NAB2, NAGK,
NBEAL2, NBPF15, NCAN, NCAPH, NCR1, NEIL1, NEK10, NF2, NFATC4, NFKBID, NGF, NINJ2, NKAPD1, NKD2, NOTO, NOXRED1, NPHP1, NPIPB6, NPY5R, NR2E3, NRSN2, NT5DC2, NXNL2, NYNRIN, OR14A16,
OR2AJ1, OR6A2, OXCT2, OXTR, P2RY11, P3H1, PAK3, PARP10, PATL2, PCDHA10, PCDHA6, PCDHB11, PCDHGA7, PCNX3, PDLIM3, PER1, PEX1, PEX11G, PGBD2, PHF21B, PHKG2, PHLDA2, PHLDA3, PI15, PIGO,
PIK3C2G, PIK3IP1, PKIA, PLCD3, PLSCR3, PNMT, POP5, PPP1CB, PPP1R26, PRDM10, PRKG2, PRRT2, PTPN1, PTPN7, PTPRR, RAB17, RAB39B, RAB42, RASA4B, REPS2, REXO5, RGMA, RGS8, RIN2, RINL,
RIPK4, RIPOR1, RIPOR2, RNASEL, RNF11, RNF17, RNF208, ROBO3, RRH, SAMD14, SCN3B, SCPPPQ1, SEMA4A, SENP8, SEPTIN5, SF3A3, SF3B4, SFXN3, SGCD, SH2D3A, SH2D4B, SH3RF3, SHANK3, SHOX, SLC15A3,
SLC16A6, SLC22A8, SLC24A5, SLC25A27, SLC25A28, SLC25A48, SLC35A2, SLC37A4, SLC4A10, SLC5A11, SLC8B1, SLC9A2, SMCR8, SMIM43, SPATA32, SPMIP5, SPTB, SRGAP3, SRRM5, ST8SIA3, STAMBPL1, STK32A, STPG4, STRA6, SUSD2,
SYCE2, SYCP1, SYT1, SYT15B, TAFA2, TAGLN3, TATDN3, TBC1D24, TBX19, TEDC1, TEX22, TGM3, THSD4, TIGD3, TIMM17B, TLR2, TMC1, TMEM187, TMEM196, TMEM269, TMEM278, TMEM45B, TMEM60, TMEM8B, TNFRSF13C,
TNK2, TRABD2A, TRDN, TRMT1L, TRMT61A, TRPM1, TSC22D3, TSLIG3C, TTC12, TTC31, TYR, UBE2D4, UNC5D, USF1, USP54, VSIG10L, VSIR, VSTM5, VWA2, VWC2, WASHC1, WASHC3, WDCP, WDR19, WDR55,
WDR72, WFDC10B, WNT5A, ZBTB6, ZC3H12A, ZC3H7B, ZCCHC2, ZFYVE1, ZMAT4, ZNF18, ZNF319, ZNF425, ZNF547, ZNF555, ZNF574, ZNF668, ZNF750, ZNF76, ZNF836, ZSCAN18, ZSCAN9
